Organism: Homo sapiens
Source: Harmonizome dataset Tahoe Therapeutics Tahoe 100M Perturbation Atlas
Set type: drug perturbation
Association: gene-drug perturbation associations by differential expression of gene following drug perturbation
Measurement: gene expression by RNA-seq

Increased expression (100):
- PLOD2 (procollagen-lysine,2-oxoglutarate 5-dioxygenase 2)
- IGFBP3 (insulin like growth factor binding protein 3)
- TGFBI (transforming growth factor beta induced)
- PABPC1 (poly(A) binding protein cytoplasmic 1)
- NDRG1 (N-myc downstream regulated 1)
- MARCKS (myristoylated alanine rich protein kinase C substrate)
- ITGA2 (integrin subunit alpha 2)
- WWTR1 (WW domain containing transcription regulator 1)
- RPS6 (ribosomal protein S6)
- KMT2E (lysine methyltransferase 2E (inactive))
- DCBLD2 (discoidin, CUB and LCCL domain containing 2)
- KLF7 (KLF transcription factor 7)
- TMEM165 (transmembrane protein 165)
- RICTOR (RPTOR independent companion of MTOR complex 2)
- ANKH (ANKH inorganic pyrophosphate transport regulator)
- ATP13A3 (ATPase 13A3)
- PTK2 (protein tyrosine kinase 2)
- PTPN12 (protein tyrosine phosphatase non-receptor type 12)
- ESYT2 (extended synaptotagmin 2)
- NAV2 (neuron navigator 2)
- MAP4K4 (mitogen-activated protein kinase kinase kinase kinase 4)
- SLC4A7 (solute carrier family 4 member 7)
- TRIO (trio Rho guanine nucleotide exchange factor)
- HDAC9 (histone deacetylase 9)
- ACTG1 (actin gamma 1)
- VEGFA (vascular endothelial growth factor A)
- PDE10A (phosphodiesterase 10A)
- GRB10 (growth factor receptor bound protein 10)
- PGK1 (phosphoglycerate kinase 1)
- SVIL (supervillin)
- LRRFIP1 (LRR binding FLII interacting protein 1)
- RASA2 (RAS p21 protein activator 2)
- ABCA1 (ATP binding cassette subfamily A member 1)
- P4HA1 (prolyl 4-hydroxylase subunit alpha 1)
- UBE2E2 (ubiquitin conjugating enzyme E2 E2)
- RUNX1 (RUNX family transcription factor 1)
- SERPINE1 (serpin family E member 1)
- IGF2BP2 (insulin like growth factor 2 mRNA binding protein 2)
- VIM (vimentin)
- LTBP1 (latent transforming growth factor beta binding protein 1)
- SPOCK1 (SPARC (osteonectin), cwcv and kazal like domains proteoglycan 1)
- ERC2 (ELKS/RAB6-interacting/CAST family member 2)
- AKT3 (AKT serine/threonine kinase 3)
- VEGFC (vascular endothelial growth factor C)
- PTPRG (protein tyrosine phosphatase receptor type G)
- ERO1A (endoplasmic reticulum oxidoreductase 1 alpha)
- SLC38A2 (solute carrier family 38 member 2)
- JMJD1C (jumonji domain containing 1C)
- ELL2 (elongation factor for RNA polymerase II 2)
- SEC24A (SEC24 homolog A, COPII component)
- FOSL1 (FOS like 1, AP-1 transcription factor subunit)
- URI1 (URI1 prefoldin like chaperone)
- PPP2R2A (protein phosphatase 2 regulatory subunit Balpha)
- HIPK2 (homeodomain interacting protein kinase 2)
- PPFIBP1 (PPFIB scaffold protein 1)
- ZNF148 (zinc finger protein 148)
- PARD3 (par-3 family cell polarity regulator)
- RNF145 (ring finger protein 145)
- SDC2 (syndecan 2)
- TUBB6 (tubulin beta 6 class V)
- NUMB (NUMB endocytic adaptor protein)
- KPNA4 (karyopherin subunit alpha 4)
- RAPGEF2 (Rap guanine nucleotide exchange factor 2)
- VAPA (VAMP associated protein A)
- NOTCH2 (notch receptor 2)
- MYADM (myeloid associated differentiation marker)
- SMURF1 (SMAD specific E3 ubiquitin protein ligase 1)
- SIPA1L3 (signal induced proliferation associated 1 like 3)
- RTN4 (reticulon 4)
- CDC27 (cell division cycle 27)
- BCAR3 (BCAR3 adaptor protein, NSP family member)
- KPNB1 (karyopherin subunit beta 1)
- ITCH (itchy E3 ubiquitin protein ligase)
- WAC (WW domain containing adaptor with coiled-coil)
- CLMP (CXADR like cell adhesion molecule)
- HMGA2 (high mobility group AT-hook 2)
- FBXO11 (F-box protein 11)
- CD2AP (CD2 associated protein)
- EIF2S2 (eukaryotic translation initiation factor 2 subunit beta)
- NRP1 (neuropilin 1)
- ADAM19 (ADAM metallopeptidase domain 19)
- FBN1 (fibrillin 1)
- HAS2 (hyaluronan synthase 2)
- ADAM9 (ADAM metallopeptidase domain 9)
- ECE1 (endothelin converting enzyme 1)
- LUC7L3 (LUC7 like 3 pre-mRNA splicing factor)
- HSPD1 (heat shock protein family D (Hsp60) member 1)
- UBE2H (ubiquitin conjugating enzyme E2 H)
- FNBP1L (formin binding protein 1 like)
- AKAP9 (A-kinase anchoring protein 9)
- ANAPC5 (anaphase promoting complex subunit 5)
- SRP54 (signal recognition particle 54)
- RPL28 (ribosomal protein L28)
- LRRC8C (leucine rich repeat containing 8 VRAC subunit C)
- USP34 (ubiquitin specific peptidase 34)
- TUBB (tubulin beta class I)
- ARRDC3 (arrestin domain containing 3)
- WASHC4 (WASH complex subunit 4)
- EZR (ezrin)
- LIMS1 (LIM zinc finger domain containing 1)

Decreased expression (100):
FN1, HSPA5, COL1A1, CANX, CALR, GAPDH, CADM1, UBC, COL5A1, ENO1, SLC39A14, EXT1, COL3A1, AHNAK, PSD3, TMSB10, SOD2, IER3, ZBTB20, TM4SF1, EEF2, DPYD, GOLGB1, ADAMTS6, TPM4,
SERPINE2, HDLBP, COL1A2, PLEC, CLIC4, INHBA, TIMP3, IL6, KCNMA1, SQSTM1, PTGS2, LDHA, TIMP1, COL4A2, PALLD, APP, IRF1, SPDYA, PDE4D, HSP90B1, ANKHD1, ABI3BP, FTH1, RPS27A, COL6A3,
PDIA4, TPT1, PFKFB4, COL5A2, CD44, TRPS1, NPM1, ARFGAP3, FLNA, SPARC, SEC24D, OSMR, VEPH1, IL6ST, CALU, SPTBN1, NFKBIZ, RACK1, HSP90AB1, SMYD3, HNRNPA2B1, PTMA, HERPUD1, P4HB, COL6A2,
NEK10, COPB2, PAPPA, IFRD1, MTSS1, RPS3, ICAM1, INTS6, SRGN, ROBO1, PPP1R15A, P4HA2, PJA2, NABP1, RBMS3, SCFD2, FKBP10, COL7A1, MMP3, CMIP, GANAB, NAMPT, ARPC2, SLC16A1, PLOD1

Gene list: Lenalidomide (hemihydrate)_HS-578T
Lenalidomide (hemihydrate) perturbation in HS-578T cell line (Tahoe Therapeutics)
